# Guanaben-Acetate

Organism: Homo sapiens
Source: Enrichr library LINCS L1000 Chem Pert Consensus Sigs
Set type: genes differentially expressed after treatment with a drug or compound
Resource: https://maayanlab.cloud/sigcom-lincs/#/Download

Up-regulated or higher (249):
AOC3, GOLGA8A, FADS1, S100A6, PUS7, RFC4, GPRC5B, EXOSC4, MB, MCM7, ORC1, TNNI2, CILP, PLN, ARNT2, SMTN, ARG2, MAN2A1, KCTD14, FTO, CHD1L, SRM, ENO3, CCNE1, HSPH1,
PPP3CA, SERPINA3, UBE2C, ALDH1B1, INPP5A, RAB38, DKK3, SRSF6, TENT4A, PON3, TYMP, SORD, ADIPOQ, ASPH, AURKB, PDE8A, PSMD2, TNNT1, SAE1, MOCOS, TBC1D9, NACC2, PLIN1, ALB, THBS4,
FBXO2, CPE, FN1, FOXO1, IMP3, PTP4A3, DEFA4, SCD, SCUBE2, TBC1D16, PLTP, CBS, MRPS16, EIF5A, F13A1, MT1E, PCDH9, PLAU, ZCCHC24, SLCO4A1, CELF1, ABAT, COL10A1, IL11, DACT1,
LRIG1, CNN3, FAM111A, MT1G, GPI, CD209, EEF1A2, ACTC1, TTN, DNAJA3, GREM1, TRIP13, STEAP3, DPT, COLGALT1, MAF, KRT7, SLC25A14, IFRD2, CHST2, NAV2, PFKFB3, BID, ABCB6, PDLIM4,
GGH, MYBL2, G3BP1, TES, ALDOA, CDCA4, OLFM4, RRM2, GTSE1, CLC, FKBP4, INSIG1, HEPH, MAGEA3, PER3, PPIF, SYBU, PAFAH1B1, FZD5, HHEX, MICAL2, ELOVL5, SREBF1, PIK3CD, AK4,
NFATC3, EREG, CEACAM8, KLK5, SNAI2, GINS1, CXCL13, RNASEH2A, DKC1, ISG15, PCNA, ORM1, IL17RB, DLG5, PRDX2, CTSC, FGL2, NUP107, PTGER3, PRKDC, MT1M, HOMER1, TGFBI, CXCL9, TCFL5,
TESK1, PRR15L, PLA2G4A, NFE2L3, CERK, ZBTB35, HNRNPM, SLC39A4, ADCY1, NPY1R, PLCXD1, CCNB1, ZWINT, SDC4, PLOD2, DHCR7, IGF1, DNAAF5, MMP9, SLC43A3, LIG1, RYR1, PPOX, VCP, HELLS,
GOLM1, DHCR24, TNC, GABRE, MPO, CDC45, PFAS, CA2, PDE4A, ITPR3, TRAF3, CCL8, STC1, SLC39A14, DPYSL3, TYMS, PID1, ACO1, YEATS4, GNAI1, MYBPC1, ANXA3, TARDBP, SPP1, DES,
RPA3, CCNL2, FANCI, PEX11A, SNX13, CHN1, CBX6, TNNC2, CKB, EPHB2, TFRC, SEMA3C, CD40, INHBB, IGFBP5, CCND2, NELL2, FADS2, MT1X, LTBP3, HSPA4, FEN1, MMP3, MT1F, TUBA4A,
SLC38A1, ALPL, DTYMK, DDX42, PRG2, SLC26A3, KLHL41, FASN, CEBPB, MAPK13, SLC27A3, ID1, JADE2, UBE2E3, CADM1, ACTA1, NUP85, RANBP1, DNMT3A, ARHGEF40, CKM, CENPM, G0S2, PHGDH

Down-regulated or lower (245):
ABCG1 ABCG2 ABHD17B ACTA2 ADGRG2 ALDH1A1 ALOX5AP ANXA1 ANXA4 AQP3 ARHGDIB ARHGEF3 ARPC3 AZIN1 B3GNT2 BAALC BAMBI BBOX1 BCAT1 BMP7 CALHM2 CASP7 CAVIN2 CCL5 CCN2
CD34 CD52 CD53 CD55 CD58 CD69 CD74 CD96 CD99 CDH6 CDK19 CDK7 CIAO3 CLCA2 CLDN10 CLIC5 CLU CNOT4 COBL COG7 COPS7A CORO1A COXFA4L2 CRYAB CRYBG1
CSTA CTSD CXCL8 CYP3A5 DAAM1 DAB2 DAZAP2 DEFB1 DEPP1 DEPTOR DOK5 DSG3 E2F2 EAPP ECM1 EFHD1 EIF1 EIF1AY EIF3F EMP1 EMX2 FAM107A FAR2 FBXL7 FGFR4
FLI1 FOXD1 FRMD4B FZD6 GATA2 GATA6 GNA13 GNAS GNLY GOLT1B GPER1 GPRC5A GRAMD2B GSTA4 GYPC HCLS1 HIPK3 HLA-B HLA-DRA HMOX1 HOPX HOXB7 HTRA1 ICAM2 ID4
IER5 IFI27 IFITM2 IFITM3 IGFBP2 IGFBP6 IGLL1 IL2RG ITGBL1 KAZN KCTD12 KCTD20 KDM5D KLF10 KLF4 KLHL24 KLK10 KLK11 KRT13 KRT14 KRT16 KRT6A LAMP3 LAMP5 LAPTM5
LCN2 LDB2 LETMD1 LGALS3 LMO2 LPAR6 LRP10 LRRC17 LY86 MAL MAOB MAP7 MCOLN1 MMP7 MUC5B MYOF NAV3 NCALD NDUFB1 NEDD9 NEK7 NEU1 NR3C1 NRIP3 OLR1
OPN3 PAMR1 PAPSS2 PERP PLAC8 PLCB1 PLIN3 PLSCR4 PODXL PPFIBP1 PPP1R15A PPP1R3C PRKCH PRKCQ PROM1 PRPF4 PRR5L PTX3 RAB8B RAPGEF5 RASGRP1 RCBTB2 RFTN1 RGS10 RGS16
RGS2 RGS4 RIT1 RNF11 RNH1 RPL36 RPS4Y1 S100A7 S100A8 S100A9 S100P SATB1 SCEL SCGB1A1 SCGB2A1 SCP2 SERPINB1 SERPINB2 SFTPA2 SFTPB SFTPC SH3YL1 SLC14A1 SLC15A2 SLC1A1
SLC47A1 SMAD3 SNTB1 SOSTDC1 SPINK2 SPON1 SPON2 SPRR1B SPRR3 SRGN ST6GALNAC2 STK17A TACSTD2 TARBP1 TCTA TEK TFPI TGFBR2 THBS2 TIMP3 TM4SF1 TMEM100 TMEM255A TNFAIP3 TNFSF4
TPK1 TRAF3IP2 TRIM22 TRIM29 TRIOBP TSPAN12 TSPAN7 TXN TXNIP UGCG UPK1B UQCRH WWTR1 XYLT1 YPEL5 ZFP36 ZIC1 ZMAT3 ZNF185 ZNF277
